# BRD-K59273480_3-methyl-1-(5-oxohexyl)-7-propyl-1H-purine-2,6(3H,7H)-dione HOC-1_A549_6.0_h_10.0_um

Organism: Homo sapiens
Source: Harmonizome dataset LINCS L1000 CMAP Signatures of Differentially Expressed Genes for Small Molecules
Set type: small molecule perturbation
Association: gene-small molecule associations by differential expression of gene following small molecule perturbation
Measurement: gene expression by L1000 assay

Increased expression (38):
- 1060P11.3
- ADD3 (adducin 3)
- ADGRF5 (adhesion G protein-coupled receptor F5)
- AREG (amphiregulin)
- BBOX1 (gamma-butyrobetaine hydroxylase 1)
- CCL20 (C-C motif chemokine ligand 20)
- CCNA1 (cyclin A1)
- CDC42BPA (CDC42 binding protein kinase alpha)
- CDH11 (cadherin 11)
- CDKN1B (cyclin dependent kinase inhibitor 1B)
- CEMIP (cell migration inducing hyaluronidase 1)
- CLDN10 (claudin 10)
- ECHDC3 (enoyl-CoA hydratase domain containing 3)
- JAG1 (jagged canonical Notch ligand 1)
- KCTD12 (potassium channel tetramerization domain containing 12)
- KLK8 (kallikrein related peptidase 8)
- MAPK13 (mitogen-activated protein kinase 13)
- MICAL2 (microtubule associated monooxygenase, calponin and LIM domain containing 2)
- MN1 (MN1 proto-oncogene, transcriptional regulator)
- MTSS1 (MTSS I-BAR domain containing 1)
- NPTX2 (neuronal pentraxin 2)
- PAPSS2 (3'-phosphoadenosine 5'-phosphosulfate synthase 2)
- PDGFC (platelet derived growth factor C)
- PDGFRA (platelet derived growth factor receptor alpha)
- PLBD1 (phospholipase B domain containing 1)
- POLR2I (RNA polymerase II subunit I)
- PPP1R3C (protein phosphatase 1 regulatory subunit 3C)
- PSD3 (pleckstrin and Sec7 domain containing 3)
- PVALB (parvalbumin)
- RAB21 (RAB21, member RAS oncogene family)
- SRRM2 (serine/arginine repetitive matrix 2)
- SULF1 (sulfatase 1)
- TFAP2A (transcription factor AP-2 alpha)
- TGFBI (transforming growth factor beta induced)
- THBS1 (thrombospondin 1)
- TM4SF1 (transmembrane 4 L six family member 1)
- VPS72 (vacuolar protein sorting 72 homolog)
- WT1 (WT1 transcription factor)

Decreased expression (28):
C6orf62, CADM1, CFD, ENO2, FABP4, FKBP11, GPM6B, HOXC6, IGKC, INSIG1, LCN2, LIPG, MBNL1, MME, MSMB, MSX1, PCP4, PLA2G2A, PRR7, RAD23B, RFC5, SLC1A1, SLC26A2, SLC27A2, SPTSSA,
TCN1, TFF3, WIF1
